Organism: Homo sapiens
Source: Harmonizome dataset LINCS L1000 CMAP Signatures of Differentially Expressed Genes for Small Molecules
Set type: small molecule perturbation
Association: gene-small molecule associations by differential expression of gene following small molecule perturbation
Measurement: gene expression by L1000 assay

Increased expression (31):
1060P11.3 CAMK2N1 CAPN6 CCL2 CDKN2C COL9A3 COLEC12 ELMO1 FBN2 FMOD FOS FOXO4 GOLGA4 GSN HEY1 HLA-DMA HLA-DPA1 IGF2BP2 IL17RB MACROH2A1 MED1 MKNK2 NDRG1 NOP53 NOS3
NPIPB3 PCGF2 SERPINA3 SFRP1 SIDT2 TFF3

Decreased expression (32):
AKR1C1, AKR1C2, CCT2, CD47, CD52, CDC42, CRK, CYCS, DHCR7, DNAJC15, F13A1, GLIPR1, HAT1, IARS2, IDI1, JAG1, LAPTM4B, LUM, MRTO4, MSMO1, PAICS, PDSS1, PPAT, RBM3, SFN,
SPTSSA, SQLE, TFRC, TLR4, TMEM126B, TSPAN8, TXNDC9

Set: BRD-K42191735_buparlisib_MCF7_24_h_3.33_um
